Silenced gene: RPS18
Species: Homo sapiens
Database: CM4AI KOLF21J CRISPRi Gene Perturbation Atlas, Harmonizome

Up-regulated genes (376):
KANK2, UPK3A, NR4A1, LRRC55, PPRC1, PTPRT, CNPPD1, RABGGTA, SLC31A2, SMIM10L2B, UGGT2, ISL2, LOC124906010, ZFPM1, PTAFR, TMEM278, GRK6, ANKRD44, ZEB1, LRRC45, EEF1A2, ZNF783, SELENOW, NOX4, STAMBPL1,
RABEP1, PGAM5, C19orf47, PCOLCE, SFN, ZMYND12, MASP1, NOXRED1, LHCGR, NEDD9, NFS1, STK32B, FAM163B, NBPF14, TMEM54, RGPD2, ANO1, ABCA10, LZIC, SPAG1, MAL2, URGCP, TGM2, HAVCR2, TLE4,
CNTN4, PRR16, ZBBX, ABCA12, ZNF446, MAGEL2, MEIOB, NRBF2, MTMR6, OXSM, C1QTNF6, DCTN2, ULK3, KIF2A, HPSE, POLD3, ZNF506, GPBP1L1, SCRG1, CCDC174, ZNF354B, PRSS38, TMEM244, C5orf34, FABP6,
NHLRC3, RNF183, CTRL, CYP2A13, REEP4, TMEM182, NPHS1, C19orf38, SHISAL2A, ACAP3, GINS4, STRIP2, CYP27B1, PACSIN3, NME9, CENATAC, NUP107, GALNT16, HNRNPA1, EEF1AKMT4, TGFBRAP1, ZNF619, CLDN22, KRT7, GMIP,
BCO2, FZD8, STRA6, INCA1, CA3, TCEANC2, PHF2, COL7A1, C1orf226, ZFAND2B, FAM219B, IGSF9, SYPL2, LRRC38, FBH1, IDH3A, DRC10, ZKSCAN5, TSPYL2, P3H4, SLC35C1, GDAP1L1, NGEF, TMEM229B, CYTH4,
TMEM161A, KCTD19, SFTPD, BTBD19, OXT, MKNK2, IRS4, RUNDC3A, APC2, ZRANB1, AOPEP, CLVS1, TFEC, RELT, ZSCAN16, ZNF691, ZNF503, RASL10B, SPATA24, BRD7, C2orf92, IL20RB, POLM, C2orf66, IER5,
NR4A2, KCTD11, BDP1, CLCN5, TEPSIN, SBNO2, SLC8A3, ZNF157, PINLYP, CEP192, ZNF644, RAI2, EVI2B, RNASEH2A, SLC16A8, CAPN6, NOS1, GLIPR1, HASPIN, COL23A1, MR1, MYBL1, FBXW4, PRH2, FAM89A,
GEM, RPL32, TNFRSF10C, KICS2, TMEM132B, PPM1J, KIF1A, PLXND1, AIPL1, CLDND2, NUDT18, ADHFE1, PARVG, IER5L, SLC22A25, RUMY4, GNGT1, BANK1, ACMSD, RNF32, FZD4, MIXL1, DTX3L, CD101, FIGNL2,
OR2A42, PROSER2, RBKS, C5, OMA1, STBD1, OR56A3, RAB27B, BRME1, PPP2R1B, ATF3, ATP10D, PEX12, GALNS, FAAP100, VWC2, ACP3, ZFP69, FAT4, ERRFI1, PJVK, ARHGEF6, ARHGEF38, CYP3A7, ARX,
ABCC8, ZNF527, SLC16A14, SIRT4, ECM2, OTOGL, DNAJC28, LUC7L3, CD36, TRAPPC2B, GLIS1, MBOAT4, ILDR2, RNF112, ENDOG, KIF18B, MTIF3, PDC, KCNV2, ADRA1D, CBL, PPM1E, MYOCD, UPB1, IGDCC4,
PRRC2C, MRGPRF, SMPD2, CIART, DUSP15, ZNF835, ELN, ZNF554, RELL2, PCDHA4, MFSD1, SLC26A6, PAOX, RBP7, YY2, ZNF415, ZNF703, CDK20, MAN2A2, JSRP1, DNAJB2, LGI1, ALDH4A1, HECA, SULT1A1,
LRRN4, BCAN, SPRED3, WFDC10B, C10orf88, FAHD2B, IGF2, ARHGEF16, RAP1GDS1, LOC124902694, CCR4, MYO7A, PLCG2, ANKRD33B, RRM2, ARL6, C11orf42, ESRP1, ARHGDIB, ATG4A, MCMBP, RPS6KA4, ZNF488, ZNF79, PRELID3A,
ARHGAP9, POU2AF3, FZD1, COL6A3, ATL1, TAF1C, SLC61A1, ADGRL4, NFKBIE, RAB40B, EML5, NCOA6, KBTBD11, TMEM229A, MTPAP, KCNT1, ZNF536, ENOSF1, RPA4, PTCHD4, WDR24, LDLRAD3, FLRT1, OR6B1, IGSF11,
RIN2, ZNF614, CFAP44, EXOC8, PLXDC1, RCSD1, SCARB1, SLC12A5, MAPRE3, STX19, PAK1IP1, HCN3, CRTAC1, GOLGA8A, AMN, PWWP2B, DIO1, TECTA, GCC1, SKIDA1, LRRC3, DORIP1, VPS37C, SEMA6D, VPS26B,
SRXN1, PYCR1, CLMN, DNAJA4, DNAH1, MYRF, PISD, DNAAF8, TSLIG3C, C16orf54, GRM1, ADGRE5, UBIAD1, RAPGEF3, EDRF1, SLC6A1, ADCY7, SPIRE2, KCNB1, SNAP91, RLF, IRF7, CEP120, RPL35, AP1AR,
SIAE
